Organism: Mus musculus
Source: KEA3, kinase perturbations GEO library
Content: genes that change after a single kinase is perturbed (GEO study)

Genes (247):
Bex4, Bcl11a, Pth1r, Parp16, Tspan13, Zfp184, Flrt3, Selenbp1, Mpped2, Alx3, 2810019C22Rik, AA386476, Mei4, Reep1, Smpdl3b, Isl1, Polr1b, Ifitm1, Casp2, Hmgb2, Mcm7, Miga1, Sox8, Rad51ap1, Phpt1,
AI503301, Acsl3, Kctd12, Dhcr7, Peg3, Epop, Chek1, Fndc3c1, Hnrnpd, Bbs1, Taf5, Cdc6, Tafa2, Rem2, Cmss1, B4galnt4, H19, Syce2, Cxadr, Rpa2, Dhfr, Mlf1, Tenm3, Gsr, Mcm5,
Lmnb1, Cux2, Slfnlnc, Stmn1, Bend3, Neil3, Pan2, Stag3, Psmc3ip, C630043F03Rik, Thbs3, 6330563C09Rik, Rgs2, Pmp22, Mcm8, Pdxp, Bex2, Snhg26, BB182297, Elavl2, Lig1, Mtfp1, Tcof1, Hlf, Haus5,
Pgap2, Tle1, Idi1, Gins1, B230337E12Rik, Mest, Hcn1, Emb, Fndc4, Gpr155, Rcc2, Mnd1, Snord89, Prph, 2010204K13Rik, Rps6ka1, Pals2, H2ac23, Bmp5, Alkbh2, Nup210, Nhsl2, Pold1, Haus6, Stard4,
Rasl11b, Igfbp3, Mab21l2, Map3k1, Rec114, Fut9, Esco2, Clmp, Tmem51, Lyar, Prodh, Gata3, Gmnn, Trps1, Nt5dc2, BC030308, Dut, 2610019N06Rik, Tet1, Spc24, Selenop, 4732423E21Rik, Lsm2, C4b, Pm20d2,
Egln3, Srd5a1, Gm13889, Serpinh1, Wdhd1, Slc15a2, Mogs, Nemp1, Gcat, Ddx25, Alg6, Arxes1, Timeless, Igf2, Ugt8a, Ninl, Gls2, Ndc1, Sox11, Pfas, Pkdcc, Rfc5, Podxl, Wasf1, Gpr15lg,
Zbtb12, Crabp1, Ifrd2, Pole, Dna2, Hunk, Uhrf1, Cenpw, Mis18a, Blm, Map2k6, Isyna1, Mkrn3, Mns1, Rcc1, Tamm41, Rif1, Olfml3, Kif26a, Pde3b, BC055324, Shisa2, Rfc4, Mef2c, AI662501,
Plagl1, E2f7, Gt(ROSA)26Sor, Paxip1, Mex3b, Cdc7, Eln, Slc6a15, Dio2, Zfp711, Shmt1, Exo1, Celsr1, Brwd3, Wif1, Ung, Kcnh2, Wdr90, Ecrg4, D030020J04Rik, Mmd, Hirip3, Rundc3b, Reno1, Epha7,
Cenps, Gstk1, Arhgef26, Myb, Aqp1, Rnf227, BC023969, Gli1, Suv39h2, Ncapg2, Mir17hg, Edn2, Nfib, Mrps34, D13Ertd37e, Adamts15, Kbtbd7, Dctpp1, Psip1, Thumpd3, E230008J23Rik, Aurkb, Mtm1, Tfap4, Zfp566,
Zik1, Haus4, Usp1, LOC100504949, Gm1140, Igfbp5, Fign, Nadk2, Rad54l, Sparcl1, Gm17748, Rps6ka6, Zmynd19, Lrrn3, E2f2, Xylb, Enpep, Hmcn1, AU020206, Pdk1, Ssbp2, Nrep

Set: AURKA DRUGINHIBITION MOUSE GSE57810 SAMPLE 1964
